Organism: Homo sapiens
Source: Harmonizome dataset LINCS L1000 CMAP Signatures of Differentially Expressed Genes for Small Molecules
Set type: small molecule perturbation
Association: gene-small molecule associations by differential expression of gene following small molecule perturbation
Measurement: gene expression by L1000 assay

Increased expression (83):
SERPINB4, MT1M, SORD, UCHL1, NPTX2, SLC27A2, TMEM45A, IL1RAP, CDKN1C, ARPP19, COMT, EGFL6, MT1H, CYP4B1, RGS2, PSPH, SAT1, C5AR1, 1060P11.3, CYTL1, MT1G, H2BC5, S100A2, QDPR, AQP3,
SERPINF1, GADD45B, PTPRK, AQP9, IL1RN, CCND2, CD46, MEIS2, FKBP1A, GYPC, MT1E, FOSL2, SATB1, FGFR3, FBN1, DRC9, ID2, PNMA8A, LGALS3BP, NEFH, KRT5, MAGEA6, TREM1, BCHE, JAG1,
TMEM230, BDH2, MT1F, PGK1, SLC4A4, MLLT11, QPCT, CXADR, SERPINB13, SERPINB3, CTTN, MAGEA3, ABAT, KRT13, ADD3, RBP1, KRT6A, FASTKD5, CSTA, WT1, TUSC3, IGFBP2, PRAME, NRIP3, SCGB1A1,
MLF1, RAMP1, SPRR1B, SYNGR3, LAMP5, NCF2, SERPINB7, KRT6B

Decreased expression (59):
ABCA1, ALCAM, APPBP2, ARID4B, ATP9A, AURKA, BCL2, BRCA1, CBR3, CCNB1, CDV3, CEMIP2, CEP350, CRIM1, DKK1, DUSP4, GATA3, GPATCH8, IGHD, IGHM, IGKV1-5, IGLV2-23, JADE2, JCHAIN, KDM5B,
KPNA4, KRT19, LTF, LXN, MAPT, MED13, NEDD9, NLK, NNMT, NUP62, PCM1, PIK3R1, PMP22, POU2AF1, PPM1D, RAPGEF2, RNMT, RREB1, SCGB1D2, SCGB2A2, SH3BP4, SLC7A1, SUV39H1, TFAP2A, TFAP2B,
TFF1, TLK2, TNPO1, TOR1A, TUBD1, VAV3, ZEB1, ZFP36L2, ZHX2

Gene set: BRD-K13566078_BMS-345541_MCF7_3_h_3.33_um
